Organism: Homo sapiens
Source: Enrichr library LINCS L1000 Chem Pert
Set type: genes differentially expressed after treatment with a drug or compound
Resource: https://clue.io/

Up-regulated or higher (87):
- ACKR4 (atypical chemokine receptor 4)
- ADI1 (acireductone dioxygenase 1)
- AGL (amylo-alpha-1,6-glucosidase and 4-alpha-glucanotransferase)
- AICDA (activation induced cytidine deaminase)
- AKAP7 (A-kinase anchoring protein 7)
- ALG12 (ALG12 alpha-1,6-mannosyltransferase)
- AMDHD2 (amidohydrolase domain containing 2)
- AMZ2 (archaelysin family metallopeptidase 2)
- APMAP (adipocyte plasma membrane associated protein)
- APOE (apolipoprotein E)
- ARHGAP11A (Rho GTPase activating protein 11A)
- ART3 (ADP-ribosyltransferase 3 (inactive))
- ATF7IP (activating transcription factor 7 interacting protein)
- ATN1 (atrophin 1)
- ATP5PF (ATP synthase peripheral stalk subunit F6)
- BAZ2A (bromodomain adjacent to zinc finger domain 2A)
- BCL6 (BCL6 transcription repressor)
- BCLAF1 (BCL2 associated transcription factor 1)
- C6orf47 (chromosome 6 open reading frame 47)
- CCDC91 (coiled-coil domain containing 91)
- CCL17 (C-C motif chemokine ligand 17)
- CCR1 (C-C motif chemokine receptor 1)
- CDC42BPA (CDC42 binding protein kinase alpha)
- CFH (complement factor H)
- CHRDL1 (chordin like 1)
- CLU (clusterin)
- CNOT8 (CCR4-NOT transcription complex subunit 8)
- CPS1 (carbamoyl-phosphate synthase 1)
- CRAT (carnitine O-acetyltransferase)
- CRISP1 (cysteine rich secretory protein 1)
- CSGALNACT2 (chondroitin sulfate N-acetylgalactosaminyltransferase 2)
- CTSB (cathepsin B)
- CTSE (cathepsin E)
- CXCL13 (C-X-C motif chemokine ligand 13)
- CXCR3 (C-X-C motif chemokine receptor 3)
- CYP2R1 (cytochrome P450 family 2 subfamily R member 1)
- DCHS2 (dachsous cadherin-related 2)
- DICER1 (dicer 1, ribonuclease III)
- EI24 (EI24 autophagy associated transmembrane protein)
- ENSA (endosulfine alpha)
- EPHA3 (EPH receptor A3)
- ETV2 (ETS variant transcription factor 2)
- FAH (fumarylacetoacetate hydrolase)
- FAM182B (family with sequence similarity 182 member B)
- FBXO24 (F-box protein 24)
- FERMT2 (FERM domain containing kindlin 2)
- GATD3 (glutamine amidotransferase class 1 domain containing 3)
- GYG2 (glycogenin 2)
- HDAC6 (histone deacetylase 6)
- HEMK1 (HemK methyltransferase 1, mitochondrial release factors N(5)-glutamine)
- HSPH1 (heat shock protein family H (Hsp110) member 1)
- HUS1 (HUS1 checkpoint clamp component)
- IDH3G (isocitrate dehydrogenase (NAD(+)) 3 non-catalytic subunit gamma)
- IGHM (immunoglobulin heavy constant mu)
- INHBE (inhibin subunit beta E)
- IRS4 (insulin receptor substrate 4)
- ISL1 (ISL LIM homeobox 1)
- ITGA4 (integrin subunit alpha 4)
- KCNJ12 (potassium inwardly rectifying channel subfamily J member 12)
- KERA (keratocan)
- MAP2K2 (mitogen-activated protein kinase kinase 2)
- MEIS3P1 (Meis homeobox 3 pseudogene 1)
- MELK (maternal embryonic leucine zipper kinase)
- MT1G (metallothionein 1G)
- MTMR7 (myotubularin related protein 7)
- NBR1 (NBR1 autophagy cargo receptor)
- NCK2 (NCK adaptor protein 2)
- NCR3 (natural cytotoxicity triggering receptor 3)
- NPM1 (nucleophosmin 1)
- NPM3 (nucleophosmin/nucleoplasmin 3)
- PHGDH (phosphoglycerate dehydrogenase)
- POU5F1P4 (POU class 5 homeobox 1 pseudogene 4)
- PREPL (prolyl endopeptidase like)
- PRPSAP2 (phosphoribosyl pyrophosphate synthetase associated protein 2)
- RETREG2 (reticulophagy regulator family member 2)
- RHO (rhodopsin)
- SHTN1 (shootin 1)
- TAF1D (TATA-box binding protein associated factor, RNA polymerase I subunit D)
- TCF12 (transcription factor 12)
- TEDC2 (tubulin epsilon and delta complex 2)
- ZNF821 (zinc finger protein 821)
- ZNF83 (zinc finger protein 83)
- ZNF862 (zinc finger protein 862)
- ZNF91 (zinc finger protein 91)
- ZSCAN5A (zinc finger and SCAN domain containing 5A)
- ZSWIM1 (zinc finger SWIM-type containing 1)
- ZWILCH (zwilch kinetochore protein)

Down-regulated or lower (74):
- ANO10 (anoctamin 10)
- CASKIN2 (CASK interacting protein 2)
- LMX1B (LIM homeobox transcription factor 1 beta)
- XBP1 (X-box binding protein 1)
- GORASP2 (golgi reassembly stacking protein 2)
- CCL5 (C-C motif chemokine ligand 5)
- DMAC2L (distal membrane arm assembly component 2 like)
- GNL3L (G protein nucleolar 3 like)
- GTF3A (general transcription factor IIIA)
- SH3BP5 (SH3 domain binding protein 5)
- LPGAT1 (lysophosphatidylglycerol acyltransferase 1)
- SMIM2 (small integral membrane protein 2)
- INTS9 (integrator complex subunit 9)
- TP53BP1 (tumor protein p53 binding protein 1)
- BAHCC1 (BAH domain and coiled-coil containing 1)
- FPGT (fucose-1-phosphate guanylyltransferase)
- TFDP1 (transcription factor Dp-1)
- B3GALT1 (beta-1,3-galactosyltransferase 1)
- JMJD6 (jumonji domain containing 6, arginine demethylase and lysine hydroxylase)
- AXIN1 (axin 1)
- GNPDA1 (glucosamine-6-phosphate deaminase 1)
- CRY2 (cryptochrome circadian regulator 2)
- ARIH2 (ariadne RBR E3 ubiquitin protein ligase 2)
- EHD1 (EH domain containing 1)
- GIMAP5 (GTPase, IMAP family member 5)
- EIF3M (eukaryotic translation initiation factor 3 subunit M)
- UBE2J1 (ubiquitin conjugating enzyme E2 J1)
- FAM149B1 (family with sequence similarity 149 member B1)
- ANKHD1 (ankyrin repeat and KH domain containing 1)
- ITGB3BP (integrin subunit beta 3 binding protein)
- ATP6V0E1 (ATPase H+ transporting V0 subunit e1)
- SGF29 (SAGA complex associated factor 29)
- ATRAID (all-trans retinoic acid induced differentiation factor)
- DPP6 (dipeptidyl peptidase like 6)
- ELF5 (E74 like ETS transcription factor 5)
- DENR (density regulated re-initiation and release factor)
- ZYX (zyxin)
- HOMER2 (homer scaffold protein 2)
- FDFT1 (farnesyl-diphosphate farnesyltransferase 1)
- PCM1 (pericentriolar material 1)
- EPRS1 (glutamyl-prolyl-tRNA synthetase 1)
- JPT2 (Jupiter microtubule associated homolog 2)
- CISD1 (CDGSH iron sulfur domain 1)
- HFE (homeostatic iron regulator)
- CASP3 (caspase 3)
- GFRA4 (GDNF family receptor alpha 4)
- SMNDC1 (survival motor neuron domain containing 1)
- BMP7 (bone morphogenetic protein 7)
- RAC2 (Rac family small GTPase 2)
- WFS1 (wolframin ER transmembrane glycoprotein)
- PCLAF (PCNA clamp associated factor)
- AP3D1 (adaptor related protein complex 3 subunit delta 1)
- NALF2 (NALCN channel auxiliary factor 2)
- ARHGAP25 (Rho GTPase activating protein 25)
- ALDH18A1 (aldehyde dehydrogenase 18 family member A1)
- ATP6V1C1 (ATPase H+ transporting V1 subunit C1)
- GATA3 (GATA binding protein 3)
- GOLPH3 (golgi phosphoprotein 3)
- CACNG1 (calcium voltage-gated channel auxiliary subunit gamma 1)
- ASMT (acetylserotonin O-methyltransferase)
- BICD2 (BICD cargo adaptor 2)
- ZNF318 (zinc finger protein 318)
- EIF5A (eukaryotic translation initiation factor 5A)
- ZSCAN12 (zinc finger and SCAN domain containing 12)
- GATA1 (GATA binding protein 1)
- SYNE2 (spectrin repeat containing nuclear envelope protein 2)
- NR1H2 (nuclear receptor subfamily 1 group H member 2)
- EMC7 (ER membrane protein complex subunit 7)
- CLDN7 (claudin 7)
- LINC01565 (long independently transcribed non-coding RNA 1565)
- PHKB (phosphorylase kinase regulatory subunit beta)
- CDK9 (cyclin dependent kinase 9)
- MBNL1 (muscleblind like splicing regulator 1)
- BCR (BCR activator of RhoGEF and GTPase)

Gene set: CPC014 HCC515 6H-BRD-U29336476-10.0
